Organism: Homo sapiens
Source: Enrichr library LINCS L1000 Chem Pert
Set type: genes differentially expressed after treatment with a drug or compound
Resource: https://clue.io/

Up-regulated or higher (117):
- ZNRF4 (zinc and ring finger 4)
- TAF1A (TATA-box binding protein associated factor, RNA polymerase I subunit A)
- ABCA1 (ATP binding cassette subfamily A member 1)
- CD81 (CD81 molecule)
- BACE1 (beta-secretase 1)
- HOXA11 (homeobox A11)
- ADD3 (adducin 3)
- ODR4 (odr-4 GPCR localization factor homolog)
- CANT1 (calcium activated nucleotidase 1)
- AOX1 (aldehyde oxidase 1)
- TATDN2 (TatD DNase domain containing 2)
- HNRNPH2 (heterogeneous nuclear ribonucleoprotein H2)
- ANKRD12 (ankyrin repeat domain 12)
- ASMTL-AS1 (ASMTL antisense RNA 1)
- C19orf53 (chromosome 19 open reading frame 53)
- SPIDR (scaffold protein involved in DNA repair)
- PLXNA1 (plexin A1)
- CNMD (chondromodulin)
- MISP (mitotic spindle positioning)
- ATXN2L (ataxin 2 like)
- EPHA3 (EPH receptor A3)
- ARF6 (ARF GTPase 6)
- CGGBP1 (CGG triplet repeat binding protein 1)
- EFNA3 (ephrin A3)
- AHNAK (AHNAK nucleoprotein)
- ASMTL (acetylserotonin O-methyltransferase like)
- ERBB3 (erb-b2 receptor tyrosine kinase 3)
- FDFT1 (farnesyl-diphosphate farnesyltransferase 1)
- PLXDC1 (plexin domain containing 1)
- LYRM1 (LYR motif containing 1)
- KYAT3 (kynurenine aminotransferase 3)
- RFX1 (regulatory factor X1)
- BNC2 (basonuclin zinc finger protein 2)
- FKBP1A (FKBP prolyl isomerase 1A)
- ERLIN1 (ER lipid raft associated 1)
- AASS (aminoadipate-semialdehyde synthase)
- MACROH2A1 (macroH2A.1 histone)
- CACFD1 (calcium channel flower domain containing 1)
- CCDC106 (coiled-coil domain containing 106)
- CDC40 (cell division cycle 40)
- VAV3 (vav guanine nucleotide exchange factor 3)
- CHRNG (cholinergic receptor nicotinic gamma subunit)
- SPPL2B (signal peptide peptidase like 2B)
- ACSBG1 (acyl-CoA synthetase bubblegum family member 1)
- APOB (apolipoprotein B)
- ARHGEF15 (Rho guanine nucleotide exchange factor 15)
- BBS4 (Bardet-Biedl syndrome 4)
- ADAM17 (ADAM metallopeptidase domain 17)
- RFPL2 (ret finger protein like 2)
- CACNG4 (calcium voltage-gated channel auxiliary subunit gamma 4)
- PVALB (parvalbumin)
- NOSIP (nitric oxide synthase interacting protein)
- IGFBP6 (insulin like growth factor binding protein 6)
- PRPF18 (pre-mRNA processing factor 18)
- ATG12 (autophagy related 12)
- CEBPD (CCAAT enhancer binding protein delta)
- CLN3 (CLN3 lysosomal/endosomal transmembrane protein, battenin)
- C1orf116 (chromosome 1 open reading frame 116)
- CCNF (cyclin F)
- PEA15 (proliferation and apoptosis adaptor protein 15)
- MBNL2 (muscleblind like splicing regulator 2)
- HEMK1 (HemK methyltransferase 1, mitochondrial release factors N(5)-glutamine)
- CD47 (CD47 molecule)
- DDX31 (DEAD-box helicase 31)
- NEUROG3 (neurogenin 3)
- ERAP1 (endoplasmic reticulum aminopeptidase 1)
- FAM149B1 (family with sequence similarity 149 member B1)
- ACTG1 (actin gamma 1)
- GDI2 (GDP dissociation inhibitor 2)
- HLTF (helicase like transcription factor)
- DYRK2 (dual specificity tyrosine phosphorylation regulated kinase 2)
- BIN1 (bridging integrator 1)
- PODNL1 (podocan like 1)
- ZNF839 (zinc finger protein 839)
- APEH (acylaminoacyl-peptide hydrolase)
- CDV3 (CDV3 homolog)
- GPR65 (G protein-coupled receptor 65)
- POLD4 (DNA polymerase delta 4, accessory subunit)
- SZRD1 (SUZ RNA binding domain containing 1)
- RHOV (ras homolog family member V)
- CCND2 (cyclin D2)
- SYNGR3 (synaptogyrin 3)
- C11ORF48
- CDHR1 (cadherin related family member 1)
- SMC1A (structural maintenance of chromosomes 1A)
- EP300 (EP300 lysine acetyltransferase)
- KLF9 (KLF transcription factor 9)
- CCR9 (C-C motif chemokine receptor 9)
- GNL3L (G protein nucleolar 3 like)
- ATRAID (all-trans retinoic acid induced differentiation factor)
- ANKRA2 (ankyrin repeat family A member 2)
- CINP (cyclin dependent kinase 2 interacting protein)
- ZNF93 (zinc finger protein 93)
- GPR22 (G protein-coupled receptor 22)
- P4HA2 (prolyl 4-hydroxylase subunit alpha 2)
- F13B (coagulation factor XIII B chain)
- GBX2 (gastrulation brain homeobox 2)
- INKA2 (inka box actin regulator 2)
- C6orf62 (chromosome 6 open reading frame 62)
- PTK2B (protein tyrosine kinase 2 beta)
- CD93 (CD93 molecule)
- DDX60 (DExD/H-box helicase 60)
- HLF (HLF transcription factor, PAR bZIP family member)
- CHN2 (chimerin 2)
- CLN8 (CLN8 transmembrane ER and ERGIC protein)
- CARD10 (caspase recruitment domain family member 10)
- ERGIC3 (ERGIC and golgi 3)
- RAC2 (Rac family small GTPase 2)
- SH3BP5 (SH3 domain binding protein 5)
- SLC38A6 (solute carrier family 38 member 6)
- APOE (apolipoprotein E)
- PMM2 (phosphomannomutase 2)
- EI24 (EI24 autophagy associated transmembrane protein)
- GNL3LP1 (G protein nucleolar 3 like pseudogene 1)
- RAD50 (RAD50 double strand break repair protein)
- PMAIP1 (phorbol-12-myristate-13-acetate-induced protein 1)
- ATP6V1C1 (ATPase H+ transporting V1 subunit C1)

Down-regulated or lower (66):
ACKR4, ACO2, ALDH3B1, ALDH4A1, ALDOA, APOOL, APPBP2, ASB4, ATXN1, AURKA, B4GALT7, BCAR3, BMP15, C14orf93, CASP2, CCDC25, CCL18, CDC14B, CHKA, CHRD, CLEC1B, CLEC5A, CNOT4, COA1, COPS8,
CPSF7, CRKL, CTRL, DDB2, DEK, DGCR6L, DLGAP1, DNAH6, DPF2, DPT, DZIP1, ELAVL1, ELAVL4, ENPP1, EPRS1, FGA, GOLGA1, GRIK1, HLA-DRA, HTR2C, HTR3A, IDH3A, INTS9, JMJD7, KLHL22,
LRRC41, LSR, MAPKBP1, MYL9, NOS3, NUP133, P2RY14, P2RY2, PLCB3, POLG2, PREPL, RBCK1, SPAG7, TAX1BP1, TMEM230, WASF3

Set: CPC006 HT29 24H-parthenolide-20.0
